NR2F1
Homo sapiens, Harmonizome dataset CM4AI KOLF21J CRISPRi Gene Perturbation Atlas

nuclear receptor subfamily 2, group F, member 1. The protein encoded by this gene is a nuclear hormone receptor and transcriptional regulator. The encoded protein acts as a homodimer and binds to 5'-AGGTCA-3' repeats. Defects in this gene are a cause of Bosch-Boonstra optic atrophy syndrome (BBOAS). [provided by RefSeq, Apr 2014] (NCBI Entrez Gene Database, 7025)

Set type: gene perturbation
Association: gene-gene perturbation associations by differential expression of gene A following perturbation of gene B
Measurement: gene expression by RNA-seq

Increased expression (237):
CD7, CORT, KCNJ9, NPSR1, CD300A, SULT1A2, GABRA6, ASPG, TNFSF10, FLI1, ADTRP, HYAL3, SOX10, EQTN, SLC5A9, FAM167B, GIP, CTRC, FAM24B, AKR1C2, MUC1, PDYN, RFPL2, C11orf87, BIRC3,
BFSP2, PGBD4, DENND6B, VCX, REM2, LDHC, SGCG, PRSS21, SNAI2, LBX2, CRYGA, LRRC63, POSTN, HAS1, C3orf22, GNAT1, SLC28A2, RIMBP2, GLIS1, DLX4, LGI1, DSPP, CD274, LOC124903372, FIMP1,
TRPA1, NDP, CNTN5, LTB, COX8C, PNPLA1, LRRC72, TAS1R1, RD3, PLN, RIPK4, H4C12, CFAP73, CHCT1, MARCHF10, SMIM36, PWWP3B, GBP3, KY, UNC93A, C6, RGS22, CNTFR, ATP13A4, EFHB,
NKX3-1, CYP26C1, MS4A6E, NTRK1, LHCGR, SIX3, SLC6A18, OAS2, IFIT2, WDR38, TMEM179, CCDC121, MYOT, TFEC, CACNA1S, TMEM235, CD79A, FAM43B, PTGDR2, ENPP6, GALP, GLYATL3, CYP2A6, RTBDN, LRRIQ3,
MAP3K19, PRM1, GOLGA6A, GOLGA6C, CD53, KRT222, CXCR6, CXCR4, KCNK9, APLNR, PLAT, AMIGO1, HCRT, KLHL1, PIH1D2, HHATL, CDH10, DRD2, NUPR1, CFP, NCR3, SEL1L2, OR13G1, KCNA1, TM4SF19,
GALNTL5, RAD9B, DND1, LYZ, PRSS38, CDK20, OR56A3, C8orf89, ILDR2, CHRNA6, KCNV1, SMIM17, AGAP2, PHACTR3, CACNG3, MMP12, PHOSPHO1, TCN1, BOLL, GPRC5A, FUT3, RAB8B, ANKRD33, TMEM213, ABCA12,
OR14A16, ADAM21, ATP6V0D2, TBC1D28, PSMA8, GABRG1, MAGEC3, TRAM1L1, NELL1, OXER1, SHISA3, TSKS, STMND1, CCND2, WLS, CHRNE, C19orf73, ARHGEF10L, SPDYE12, CALB1, KLK4, EFNA4, SHOC2, RSRP1, TERF2IP,
CDK2AP1, PHC3, ABCC6, CXXC5, ATAD1, RNFT2, HSD3B7, TNFRSF25, TRIM54, OCA2, RBP2, ZNF211, ALKAL1, SLC4A9, CLDND2, ASB14, NDUFS6, TRNP1, RING1, LRRC37A3, ARHGAP35, FXR2, GCH1, C1S, NECAP1,
ARMC8, TMEM196, RFWD3, TIRAP, ALOX15B, CNTN6, EMILIN1, ZNF226, PSMC5, LTBP3, ANAPC13, MTA2, EMC10, CLIC1, PRR7, CACNA1H, POLR2H, NDUFAF2, LMTK2, LAMA3, GDAP2, PIGO, CCDC40, CCDC25, C1orf35,
MAP10, LONP2, GANAB, POP4, ARAP1, EIF5AL1, UBE2G1, LTV1, THUMPD1, EMC8, COX16, TSLIG3B

Decreased expression (139):
- IRF9 (interferon regulatory factor 9)
- AIFM2 (AIF family member 2, ferroptosis suppressor)
- ZNF699 (zinc finger protein 699)
- RHPN1 (rhophilin Rho GTPase binding protein 1)
- MYCBPAP (MYCBP associated protein)
- ZNF415 (zinc finger protein 415)
- SLC22A2 (solute carrier family 22 member 2)
- ASNS (asparagine synthetase (glutamine-hydrolyzing))
- PELI2 (pellino E3 ubiquitin protein ligase family member 2)
- MEGF9 (multiple EGF like domains 9)
- RAD21L1 (RAD21 cohesin complex component like 1)
- ZNF436 (zinc finger protein 436)
- SLC7A9 (solute carrier family 7 member 9)
- PAMR1 (peptidase domain containing associated with muscle regeneration 1)
- PAX7 (paired box 7)
- P2RX7 (purinergic receptor P2X 7)
- IRF7 (interferon regulatory factor 7)
- ZNF471 (zinc finger protein 471)
- MYCT1 (MYC target 1)
- PODNL1 (podocan like 1)
- ADH4 (alcohol dehydrogenase 4 (class II), pi polypeptide)
- PADI2 (peptidyl arginine deiminase 2)
- NOL3 (nucleolar protein 3)
- FAM90A1 (family with sequence similarity 90 member A1)
- REEP4 (receptor accessory protein 4)
- GLRA3 (glycine receptor alpha 3)
- SCN3B (sodium voltage-gated channel beta subunit 3)
- GSG1 (germ cell associated 1)
- LCA5L (lebercilin LCA5 like)
- MEOX2 (mesenchyme homeobox 2)
- SLC9A2 (solute carrier family 9 member A2)
- SERPINI2 (serpin family I member 2)
- HID1 (HID1 domain containing)
- TENT5C (terminal nucleotidyltransferase 5C)
- CFAP119 (cilia and flagella associated protein 119)
- SLA (Src like adaptor)
- H3C14 (H3 clustered histone 14)
- SMIM43 (small integral membrane protein 43)
- GREP1 (glycine rich extracellular protein 1)
- SBSPON (somatomedin B and thrombospondin type 1 domain containing)
- OR52N2 (olfactory receptor family 52 subfamily N member 2)
- SPAG4 (sperm associated antigen 4)
- B3GNT3 (UDP-GlcNAc:betaGal beta-1,3-N-acetylglucosaminyltransferase 3)
- UPK1A (uroplakin 1A)
- OAF (out at first homolog)
- GLIPR1L2 (GLIPR1 like 2)
- ANKRD61 (ankyrin repeat domain 61)
- HSPA1L (heat shock protein family A (Hsp70) member 1 like)
- TIGD3 (tigger transposable element derived 3)
- ENTPD8 (ectonucleoside triphosphate diphosphohydrolase 8)
- CCDC184 (coiled-coil domain containing 184)
- SEC14L6 (SEC14 like lipid binding 6)
- SCARF1 (scavenger receptor class F member 1)
- OCEL1 (occludin/ELL domain containing 1)
- NTHL1 (nth like DNA glycosylase 1)
- LYSMD4 (LysM domain containing 4)
- BBOX1 (gamma-butyrobetaine hydroxylase 1)
- MRPL16 (mitochondrial ribosomal protein L16)
- DDB1 (damage specific DNA binding protein 1)
- GOLGA2 (golgin A2)
- CASC3 (CASC3 exon junction complex subunit)
- TGFBI (transforming growth factor beta induced)
- ZNF493 (zinc finger protein 493)
- SPMIP5 (sperm microtubule inner protein 5)
- NUDT12 (nudix hydrolase 12)
- SIRT6 (sirtuin 6)
- ACAP3 (ArfGAP with coiled-coil, ankyrin repeat and PH domains 3)
- LRRC7 (leucine rich repeat containing 7)
- MTCL3 (MTCL family member 3)
- ISOC1 (isochorismatase domain containing 1)
- SRCIN1 (SRC kinase signaling inhibitor 1)
- PLA2G15 (phospholipase A2 group XV)
- COL28A1 (collagen type XXVIII alpha 1 chain)
- FAM50B (family with sequence similarity 50 member B)
- YIPF6 (Yip1 domain family member 6)
- GRK7 (G protein-coupled receptor kinase 7)
- NAT1 (N-acetyltransferase 1)
- MATN2 (matrilin 2)
- ISCA1 (iron-sulfur cluster assembly 1)
- PLD3 (phospholipase D family member 3)
- MAST3 (microtubule associated serine/threonine kinase 3)
- CDC50A (cell division cycle 50 P4-ATPase accessory subunit A)
- SLC25A33 (solute carrier family 25 member 33)
- EIF2B1 (eukaryotic translation initiation factor 2B subunit alpha)
- HDX (highly divergent homeobox)
- ATP6V1C1 (ATPase H+ transporting V1 subunit C1)
- ZIC3 (Zic family zinc finger 3)
- CLDN7 (claudin 7)
- RTL8A (retrotransposon Gag like 8A)
- ZMYM2 (zinc finger MYM-type containing 2)
- B3GNT5 (UDP-GlcNAc:betaGal beta-1,3-N-acetylglucosaminyltransferase 5)
- SOWAHC (sosondowah ankyrin repeat domain family member C)
- SLC5A6 (solute carrier family 5 member 6)
- ZFYVE19 (zinc finger FYVE-type containing 19)
- FLNC (filamin C)
- MRPS23 (mitochondrial ribosomal protein S23)
- AGBL5 (AGBL carboxypeptidase 5)
- CXCL3 (C-X-C motif chemokine ligand 3)
- GPR3 (G protein-coupled receptor 3)
- NEURL1 (neuralized E3 ubiquitin protein ligase 1)
- ZNF696 (zinc finger protein 696)
- TNIP2 (TNFAIP3 interacting protein 2)
- FAABTP (fatty acid amide binding transmembrane protein)
- CPTP (ceramide-1-phosphate transfer protein)
- SEMA7A (semaphorin 7A (JohnMiltonHagen blood group))
- ZNF841 (zinc finger protein 841)
- LAMA4 (laminin subunit alpha 4)
- CYB561D1 (cytochrome b561 family member D1)
- PIK3IP1 (phosphoinositide-3-kinase interacting protein 1)
- SIRT4 (sirtuin 4)
- C2orf81 (chromosome 2 open reading frame 81)
- SLCO2A1 (solute carrier organic anion transporter family member 2A1)
- KLKB1 (kallikrein B1)
- DDA1 (DET1 and DDB1 associated 1)
- DRC8 (dynein regulatory complex subunit 8)
- TRIM61 (tripartite motif containing 61)
- EEF2KMT (eukaryotic elongation factor 2 lysine methyltransferase)
- CSF2RA (colony stimulating factor 2 receptor subunit alpha)
- USHBP1 (USH1 protein network component harmonin binding protein 1)
- UTP11 (UTP11 small subunit processome component)
- IBA57 (iron-sulfur cluster assembly factor IBA57)
- HDAC11 (histone deacetylase 11)
- MINDY1 (MINDY lysine 48 deubiquitinase 1)
- RNF138 (ring finger protein 138)
- PDCD11 (programmed cell death 11)
- CGN (cingulin)
- HPCAL1 (hippocalcin like 1)
- EEFSEC (eukaryotic elongation factor, selenocysteine-tRNA specific)
- FSD1 (fibronectin type III and SPRY domain containing 1)
- NUDT11 (nudix hydrolase 11)
- GNAI2 (G protein subunit alpha i2)
- CMSS1 (cms1 ribosomal small subunit homolog)
- COX15 (cytochrome c oxidase assembly factor COX15)
- SLC16A1 (solute carrier family 16 member 1)
- SGTB (small glutamine rich tetratricopeptide repeat co-chaperone beta)
- GEMIN8 (gem nuclear organelle associated protein 8)
- NPW (neuropeptide W)
- TAPBP (TAP binding protein)
- SLC39A13 (solute carrier family 39 member 13)
